BRD-K54264597
Homo sapiens, Harmonizome dataset LINCS L1000 CMAP Chemical Perturbation Consensus Signatures

Set type: small molecule perturbation
Association: gene-small molecule associations by differential expression of gene following small molecule perturbation
Measurement: gene expression by L1000 assay

Increased expression (9):
- NOS3 (nitric oxide synthase 3)
- VASH2 (vasohibin 2)
- CRK (CRK proto-oncogene, adaptor protein)
- LRAT (lecithin retinol acyltransferase)
- MAN2B1 (mannosidase alpha class 2B member 1)
- THBD (thrombomodulin)
- EBF2 (EBF transcription factor 2)
- TSPAN4 (tetraspanin 4)
- RABL3 (RAB, member of RAS oncogene family like 3)

Decreased expression (7):
- CANT1 (calcium activated nucleotidase 1)
- CDC42 (cell division cycle 42)
- CPB1 (carboxypeptidase B1)
- AP2B1 (adaptor related protein complex 2 subunit beta 1)
- MMP7 (matrix metallopeptidase 7)
- SERPINA4 (serpin family A member 4)
- AGR2 (anterior gradient 2, protein disulphide isomerase family member)
